# BA-24-BX40_0.1uM

Organism: Homo sapiens
Source: Harmonizome dataset NIBR DRUG-seq U2OS MoA Box Gene Expression Profiles
Set type: drug perturbation
Association: gene-drug perturbation associations by differential expression of gene following drug perturbation
Measurement: gene expression by RNA-seq

Dose=0.1uM, 2-(2-Imino-4,5,6,7-tetrahydro-1,3-benzothiazol-3-yl)-1-(4-methylphenyl)ethanone targeting ATAD5 (Novartis, 4817)

Increased expression (29):
- RNF181 (ring finger protein 181)
- YIF1A (Yip1 interacting factor homolog A, membrane trafficking protein)
- FAU (FAU ubiquitin like and ribosomal protein S30 fusion)
- NDUFA11 (NADH:ubiquinone oxidoreductase subunit A11)
- EEF1D (eukaryotic translation elongation factor 1 delta)
- RPS9 (ribosomal protein S9)
- NDUFS7 (NADH:ubiquinone oxidoreductase core subunit S7)
- ELOB (elongin B)
- LGALS1 (galectin 1)
- UBC (ubiquitin C)
- TRMT112 (tRNA methyltransferase activator subunit 11-2)
- NDUFAF8 (NADH:ubiquinone oxidoreductase complex assembly factor 8)
- LAMTOR4 (late endosomal/lysosomal adaptor, MAPK and MTOR activator 4)
- NDUFB7 (NADH:ubiquinone oxidoreductase subunit B7)
- LSM7 (LSM7 homolog, U6 small nuclear RNA and mRNA degradation associated)
- RPS11 (ribosomal protein S11)
- RPS15 (ribosomal protein S15)
- NDUFB11 (NADH:ubiquinone oxidoreductase subunit B11)
- PSMB6 (proteasome 20S subunit beta 6)
- TMEM258 (transmembrane protein 258)
- ZNF593 (zinc finger protein 593)
- RPLP2 (ribosomal protein lateral stalk subunit P2)
- TIMP1 (TIMP metallopeptidase inhibitor 1)
- RPL28 (ribosomal protein L28)
- POLR2L (RNA polymerase II, I and III subunit L)
- TMSB10 (thymosin beta 10)
- DDTL (D-dopachrome tautomerase like)
- RPLP1 (ribosomal protein lateral stalk subunit P1)
- RPP21 (ribonuclease P subunit p21)

Link: https://pubchem.ncbi.nlm.nih.gov/compound/4817
